Organism: Homo sapiens
Source: Harmonizome dataset Tahoe Therapeutics Tahoe 100M Perturbation Atlas
Set type: drug perturbation
Association: gene-drug perturbation associations by differential expression of gene following drug perturbation
Measurement: gene expression by RNA-seq

Increased expression (100):
FN1 GRB10 FTH1 LDHA ANXA2 VEGFA EEF2 PPP1R15A IGFBP3 TMED2 CD47 BZW1 ADAM9 HSP90AB1 KRT8 HNRNPA2B1 PLAU CTSB SEMA3B NME2 YWHAE KLF10 RBPJ FOSL1 HUWE1
TMBIM6 HILPDA USP3 CD109 ZFP36L1 MSI2 HNRNPDL NUP58 ANKRD11 GNPDA1 HNRNPH3 YWHAG RAD23B UBAP2L RNF145 TSPAN15 KLF6 FNDC3B YBX1 G0S2 TOP1 VIM SYNCRIP ARF6 FLNC
EIF4B DDX3X AHDC1 GARS1 UBA6 CALR RPL13A RPS4X SUPT5H EIF3A MYL12A NACA SDC4 STT3A CD24 STC2 CXCL8 ARF3 RBCK1 USP9X CCNL1 KDM5B ANP32A LMAN2 SF3B1
HNRNPM MYH9 MAP4K4 DEK TMEM59 VASP YME1L1 UAP1 BAG6 CASC3 TMED9 WDR43 PLIN2 SLC2A1 EIF4G2 ENO1 QSOX1 DR1 HNRNPA1 RPL41 NFE2L1 HNRNPAB LSR KRT18 HDGF

Decreased expression (100):
- ITGA2 (integrin subunit alpha 2)
- GAPDH (glyceraldehyde-3-phosphate dehydrogenase)
- NDRG1 (N-myc downstream regulated 1)
- HSP90B1 (heat shock protein 90 beta family member 1)
- HSPA5 (heat shock protein family A (Hsp70) member 5)
- YWHAZ (tyrosine 3-monooxygenase/tryptophan 5-monooxygenase activation protein zeta)
- POTEF (POTE ankyrin domain family member F)
- ACTG1 (actin gamma 1)
- ELL2 (elongation factor for RNA polymerase II 2)
- ERRFI1 (ERBB receptor feedback inhibitor 1)
- FBXO32 (F-box protein 32)
- ASPH (aspartate beta-hydroxylase)
- DCBLD2 (discoidin, CUB and LCCL domain containing 2)
- EXT1 (exostosin glycosyltransferase 1)
- S100A6 (S100 calcium binding protein A6)
- RAB11FIP1 (RAB11 family interacting protein 1)
- ZSWIM6 (zinc finger SWIM-type containing 6)
- GOLGA4 (golgin A4)
- TRIO (trio Rho guanine nucleotide exchange factor)
- LAMC2 (laminin subunit gamma 2)
- ERBIN (erbb2 interacting protein)
- RPS2 (ribosomal protein S2)
- TPT1 (tumor protein, translationally-controlled 1)
- PARP14 (poly(ADP-ribose) polymerase family member 14)
- ATP1B1 (ATPase Na+/K+ transporting subunit beta 1)
- CTNNB1 (catenin beta 1)
- ERO1A (endoplasmic reticulum oxidoreductase 1 alpha)
- ELF3 (E74 like ETS transcription factor 3)
- HMGB2 (high mobility group box 2)
- UBC (ubiquitin C)
- TSC22D2 (TSC22 domain family member 2)
- NPM1 (nucleophosmin 1)
- MYO6 (myosin VI)
- LOC112694756 (uncharaterized LOC112694756)
- WSB1 (WD repeat and SOCS box containing 1)
- RPS6 (ribosomal protein S6)
- EFNA5 (ephrin A5)
- PLOD2 (procollagen-lysine,2-oxoglutarate 5-dioxygenase 2)
- TMSB4X (thymosin beta 4 X-linked)
- DTNA (dystrobrevin alpha)
- CD55 (CD55 molecule (Cromer blood group))
- DSG2 (desmoglein 2)
- GBE1 (1,4-alpha-glucan branching enzyme 1)
- RCOR1 (REST corepressor 1)
- PPP2R2A (protein phosphatase 2 regulatory subunit Balpha)
- TXNRD1 (thioredoxin reductase 1)
- UBR5 (ubiquitin protein ligase E3 component n-recognin 5)
- RICTOR (RPTOR independent companion of MTOR complex 2)
- CLTC (clathrin heavy chain)
- EIF1 (eukaryotic translation initiation factor 1)
- SERPINB1 (serpin family B member 1)
- ABTB2 (ankyrin repeat and BTB domain containing 2)
- STAT1 (signal transducer and activator of transcription 1)
- EPCAM (epithelial cell adhesion molecule)
- AP3B1 (adaptor related protein complex 3 subunit beta 1)
- TENT2 (terminal nucleotidyltransferase 2)
- IFI27 (interferon alpha inducible protein 27)
- LPP (LIM domain containing preferred translocation partner in lipoma)
- NIPBL (NIPBL cohesin loading factor)
- PTPN12 (protein tyrosine phosphatase non-receptor type 12)
- ERC2 (ELKS/RAB6-interacting/CAST family member 2)
- TMF1 (TATA element modulatory factor 1)
- CANX (calnexin)
- GOLT1B (golgi transport 1B)
- TPM3 (tropomyosin 3)
- CSNK1A1 (casein kinase 1 alpha 1)
- RPL15 (ribosomal protein L15)
- ARID4B (AT-rich interaction domain 4B)
- NAV2 (neuron navigator 2)
- S100A10 (S100 calcium binding protein A10)
- BBX (BBX high mobility group box domain containing)
- HSPA8 (heat shock protein family A (Hsp70) member 8)
- SLC38A1 (solute carrier family 38 member 1)
- MT2A (metallothionein 2A)
- CDCP1 (CUB domain containing protein 1)
- H3-3B (H3.3 histone B)
- MAP4K3 (mitogen-activated protein kinase kinase kinase kinase 3)
- ADAR (adenosine deaminase RNA specific)
- NAMPT (nicotinamide phosphoribosyltransferase)
- KTN1 (kinectin 1)
- RPL34 (ribosomal protein L34)
- MYO10 (myosin X)
- TJP1 (tight junction protein 1)
- NFKB1 (nuclear factor kappa B subunit 1)
- CNBP (CCHC-type zinc finger nucleic acid binding protein)
- AHNAK (AHNAK nucleoprotein)
- RPL7 (ribosomal protein L7)
- RYBP (RING1 and YY1 binding protein)
- RASA2 (RAS p21 protein activator 2)
- IFI16 (interferon gamma inducible protein 16)
- TUBB4B (tubulin beta 4B class IVb)
- RPS23 (ribosomal protein S23)
- CTNNA1 (catenin alpha 1)
- MKI67 (marker of proliferation Ki-67)
- CEP350 (centrosomal protein 350)
- TRAM1 (translocation associated membrane protein 1)
- RPL32 (ribosomal protein L32)
- DSCAM (DS cell adhesion molecule)
- ZFAND6 (zinc finger AN1-type containing 6)
- LRBA (LPS responsive beige-like anchor protein)

Gene set: Macitentan_NCI-H2347
Macitentan perturbation in NCI-H2347 cell line (Tahoe Therapeutics)
